Gene list: Encorafenib_NCI-H1573
Species: Homo sapiens
Database: Harmonizome dataset Tahoe Therapeutics Tahoe 100M Perturbation Atlas
Description: Encorafenib perturbation in NCI-H1573 cell line (Tahoe Therapeutics)
Set type: drug perturbation
Association: gene-drug perturbation associations by differential expression of gene following drug perturbation
Measurement: gene expression by RNA-seq

Increased expression (100):
GAPDH, ERO1A, CXCL8, EGFR, ANKRD12, NDRG1, STC1, GPC5, RPS3, FTH1, PABPC1, EGR1, ARIH1, SLTM, RNF213, PHLDA1, SEMA3C, MT2A, CEACAM5, JMJD1C, EEF2, LAMC2, LDHA, RPL37A, RPS12,
GPRC5A, ELL2, B2M, RPS8, FAM107B, EIF2AK2, RACK1, LAMA4, HSP90AA1, PKM, LOC112694756, SLC38A2, RPS2, HDAC9, TMTC2, PARP14, NR3C1, RPL35A, RPLP1, DOCK5, MCL1, ITGA2, S100P, CITED2, AREG,
CEMIP, NFKB1, BNIP3L, NSUN6, HSP90AB1, NR4A2, RPS27, RAD51B, IRS2, RPS17, RALGAPA1, EIF1, BIRC3, IFI6, NFKBIA, CAV2, STAT1, FTL, BACE2, RPL37, ENO1, HOMER1, MYO6, EXT1, MKNK2,
SP100, RPL11, RPL7, YBX3, SRRM2, GRK3, CST3, CALM1, YES1, RPS25, AGO2, HSPD1, RPL30, EYA2, ARHGAP26, EIF4A2, CD55, ZBTB20, LAMB3, LOC102724023, ATP1B1, RPS14, ERLEC1, WASF2, DISC1

Decreased expression (100):
- PTPRM (protein tyrosine phosphatase receptor type M)
- ASPH (aspartate beta-hydroxylase)
- H1-0 (H1.0 linker histone)
- THSD4 (thrombospondin type 1 domain containing 4)
- AHNAK (AHNAK nucleoprotein)
- HSPA5 (heat shock protein family A (Hsp70) member 5)
- SHANK2 (SH3 and multiple ankyrin repeat domains 2)
- PDLIM5 (PDZ and LIM domain 5)
- PDE4D (phosphodiesterase 4D)
- FNDC3B (fibronectin type III domain containing 3B)
- VCL (vinculin)
- GSK3B (glycogen synthase kinase 3 beta)
- PTPRJ (protein tyrosine phosphatase receptor type J)
- BRWD1 (bromodomain and WD repeat domain containing 1)
- ZMYM2 (zinc finger MYM-type containing 2)
- ZMYND8 (zinc finger MYND-type containing 8)
- AGAP1 (ArfGAP with GTPase domain, ankyrin repeat and PH domain 1)
- TBC1D22A (TBC1 domain family member 22A)
- ZC3H11A (zinc finger CCCH-type containing 11A)
- PDE8A (phosphodiesterase 8A)
- PATJ (PATJ crumbs cell polarity complex component)
- FAM13A (family with sequence similarity 13 member A)
- RNF145 (ring finger protein 145)
- BRWD3 (bromodomain and WD repeat domain containing 3)
- HNRNPA2B1 (heterogeneous nuclear ribonucleoprotein A2/B1)
- PTPN12 (protein tyrosine phosphatase non-receptor type 12)
- MAML3 (mastermind like transcriptional coactivator 3)
- CAV1 (caveolin 1)
- RBM39 (RNA binding motif protein 39)
- TMEM165 (transmembrane protein 165)
- CUX1 (cut like homeobox 1)
- AKR1C1 (aldo-keto reductase family 1 member C1)
- RICTOR (RPTOR independent companion of MTOR complex 2)
- PARD3 (par-3 family cell polarity regulator)
- OGA (O-GlcNAcase)
- HERC4 (HECT and RLD domain containing E3 ubiquitin protein ligase 4)
- SBF2 (SET binding factor 2)
- SLMAP (sarcolemma associated protein)
- ZFAND6 (zinc finger AN1-type containing 6)
- SCEL (sciellin)
- UVRAG (UV radiation resistance associated)
- TBC1D8 (TBC1 domain family member 8)
- SETD5 (SET domain containing 5)
- FLNB (filamin B)
- KRT8 (keratin 8)
- NDE1 (nudE neurodevelopment protein 1)
- HSP90B1 (heat shock protein 90 beta family member 1)
- AP1S3 (adaptor related protein complex 1 subunit sigma 3)
- KDM6A (lysine demethylase 6A)
- ANKRD11 (ankyrin repeat domain 11)
- NHS (NHS actin remodeling regulator)
- UBAC2 (UBA domain containing 2)
- ZFC3H1 (zinc finger C3H1-type containing)
- MARK3 (microtubule affinity regulating kinase 3)
- RIN2 (Ras and Rab interactor 2)
- DDX17 (DEAD-box helicase 17)
- STRN3 (striatin 3)
- TAS2R14 (taste 2 receptor member 14)
- PTK2 (protein tyrosine kinase 2)
- RIMS2 (regulating synaptic membrane exocytosis 2)
- GBE1 (1,4-alpha-glucan branching enzyme 1)
- GPC6 (glypican 6)
- TPD52 (tumor protein D52)
- KANSL1 (KAT8 regulatory NSL complex subunit 1)
- ARFGEF2 (ARF guanine nucleotide exchange factor 2)
- UBE2E2 (ubiquitin conjugating enzyme E2 E2)
- PAN3 (poly(A) specific ribonuclease subunit PAN3)
- RAB1A (RAB1A, member RAS oncogene family)
- CAMTA1 (calmodulin binding transcription activator 1)
- CELSR1 (cadherin EGF LAG seven-pass G-type receptor 1)
- TSC22D2 (TSC22 domain family member 2)
- MAP3K5 (mitogen-activated protein kinase kinase kinase 5)
- ITFG1 (integrin alpha FG-GAP repeat containing 1)
- ZFAND3 (zinc finger AN1-type containing 3)
- SREBF2 (sterol regulatory element binding transcription factor 2)
- CSGALNACT1 (chondroitin sulfate N-acetylgalactosaminyltransferase 1)
- UBR5 (ubiquitin protein ligase E3 component n-recognin 5)
- EHBP1 (EH domain binding protein 1)
- PPP2R2C (protein phosphatase 2 regulatory subunit Bgamma)
- DYRK1A (dual specificity tyrosine phosphorylation regulated kinase 1A)
- OSMR (oncostatin M receptor)
- DIP2B (DIP2 acetate--CoA ligase B (putative))
- GRB10 (growth factor receptor bound protein 10)
- KDM3A (lysine demethylase 3A)
- CERT1 (ceramide transporter 1)
- SUPT3H (SPT3 homolog, SAGA and STAGA complex component)
- TBL1XR1 (TBL1X/Y related 1)
- PPP1CB (protein phosphatase 1 catalytic subunit beta)
- MYH9 (myosin heavy chain 9)
- CTBP2 (C-terminal binding protein 2)
- NGLY1 (N-glycanase 1)
- ANO6 (anoctamin 6)
- CAPZA1 (capping actin protein of muscle Z-line subunit alpha 1)
- SHB (SH2 domain containing adaptor protein B)
- SUCO (SUN domain containing ossification factor)
- SMAD2 (SMAD family member 2)
- SLC35F3 (solute carrier family 35 member F3)
- MAP3K4 (mitogen-activated protein kinase kinase kinase 4)
- GLG1 (golgi glycoprotein 1)
- ATRX (ATRX chromatin remodeler)
